CB-75-PH34_0.1uM
Homo sapiens, Harmonizome dataset NIBR DRUG-seq U2OS MoA Box Gene Expression Profiles

Dose=0.1uM, Eleclazine, Nav1.5 channel inhibitor targeting SCN5A (Novartis, 71183216)

Link: https://pubchem.ncbi.nlm.nih.gov/compound/71183216
Set type: drug perturbation
Association: gene-drug perturbation associations by differential expression of gene following drug perturbation
Measurement: gene expression by RNA-seq

Increased expression (5):
FKBP1A RPL11 RPL37 CALU THOC6

Decreased expression (1):
ADAM19
